Organism: Homo sapiens
Source: BioGRID ORCS
Library: GECKO v2 (CRISPRn, knockout, Cas9)
Format: Pool, phenotype screen
Genes scored: 361
Analysis: Log2 Fold Change (L2FC)
Study: Panganiban RA (2019), PMID 31213543

Hits (361):
AFAP1L2, TAF9, MPHOSPH8, AKAP19, KDM3B, GTF2E1, RESP18, CCNA2, ITPKA, TMEM116, SLC1A6, RPS4Y2, PSG11, PGBD2, S100A8, TAAR6, SLC52A1, MB21D2, L3MBTL2, ZNF860, MIR1281, ABCB8, RPAP1, GCC2, ALOX15,
MAP1B, ENGASE, MGA, STING1, MIR933, RNF5, MTCL2, ICAM4, KCNIP1, CEBPA, DCLRE1A, CCDC106, CYP4A11, LFNG, C20orf144, HIGD2A, TERF2IP, SPARCL1, LSG1, SASS6, SMYD2, MACC1, PLEKHG2, CES1, LYPD6B,
CLEC4F, MIR370, MIR551A, RALA, LY6K, CCN1, OR2T11, SLC44A5, MIR492, MIR595, ERO1B, DNLZ, LGR4, MRPL13, 100616145, CIPC, LRIG1, RAD51AP2, IQCJ-SCHIP1, COX5B, SEMA6D, DUSP14, MC5R, CCDC28A, MIR1285-2,
ANTXR1, KRT13, MIR124-3, OR10X1, SCHIP1, UAP1L1, CD28, TJP1, SSH1, NTS, HLA-DPB1, MIR548O2, EGLN1, OR4D9, KCNJ14, LAD1, RFFL, DPF2, RPSA, 102465432, ELOA, MIR302C, S100A3, APTX, C17orf58,
OR4K1, ZFHX4, MIR519A1, C19orf38, SCAI, RPS6KL1, SLC44A2, GGT7, FOXQ1, EYA4, RASGRP3, MIR802, NUP62CL, TPM1, PRDM6, MIR4484, ZNF71, MIR4432, MIR4646, COPS8, MIR4675, FUT9, SKIC8, SMLR1, UACA,
TSC22D2, HMX1, SULT6B1, L3MBTL3, OR2L13, OMG, PDCD5, MIR6754, ZSCAN5B, MIR185, TEFM, C4A, FSCB, C11orf68, MIR3662, RSU1, IL17A, BEST4, TCF19, SLC22A10, WNK4, PLXNB3, SGSH, WDR5, KATNAL1,
CYB5A, GPR6, MIR200B, TGFBR3L, PRAMEF17, UFSP1, MYCL, TSNAX, ABHD10, OAS3, TEC, MTHFD2, SETDB1, SLC26A3, UBE2B, RETNLB, UBE3C, SLC16A8, S100A4, MIR548AU, DEPDC7, IL18BP, SPACA9, ZNF221, TSPAN31,
RXFP4, PPIL6, NCKAP5, IFTAP, SELENOS, OR6C4, HSPB9, FAM114A1, ACVRL1, MIR1915, METAP2, TSC1, GPAA1, CCN2, HOXA10, C19orf18, TSPO2, TBC1D16, SPAG6, BFSP2, MIR378H, CSNK1G3, GPX2, TNC, TMEM170A,
LRRC10B, GABPB2, RNF43, ERCC2, H2AC12, DPH3P1, RCBTB2, TRPM1, MIR6871, GPR101, PCDHB7, CDC50A, MRGPRX2, GPC1, PPFIA4, MIR4663, CRIPT, EXTL3, ZC3H12C, SLCO1B3, ZBED8, SPATA31C1, UBR3, TMEM86B, MIR6874,
H4C8, KCNJ6, CSTL1, PPP3R2, PCDH10, MIR770, SRGAP3, DRD2, HSH2D, NDUFS3, MIR6748, SERPINA10, MT1E, IRF2BP2, PRND, EBF4, MIR7977, CCL16, CARD6, TRPM7, PRR20B, PRR20C, CCN4, BPIFA2, HMX3,
PDCD1, CSN1S1, MIR30C1, AP1G1, LY75, NMNAT3, MTCP1, SH2B2, BTK, FDPS, KRTAP15-1, PHYH, PRR20A, KCNG3, ZNF396, DEFB135, PRTN3, MARF1, PRR20E, UPF3B, BABAM1, SIRT1, PPP2R5D, NTF4, SLC39A13,
FNDC11, B4GALT7, MIR376B, CYP4V2, BCCIP, HLA-DRB1, NUDCD1, ELOVL2, RGS19, ARF6, PIERCE1, GMPR, SNAP47, MIR139, RB1CC1, SFXN2, PRR20D, LY6G6C, MYPN, TSPYL6, CXorf65, CFB, DNAJC15, STX17, CEP250,
ASXL1, RP1, C4B, C19orf81, IL18RAP, ZNF189, VPS36, ATP13A5, MIR216B, CARMIL1, MINPP1, WDR75, KRT4, NRARP, ACKR4, MRTFA, TSPAN8, VPS37D, ZNF763, MIR8060, MELTF, E2F6, NFE2L2, MIR30C2, ROGDI,
FIBP, CNOT6L, AMACR, BCAS4, TP53I11, FARS2, ZFAND1, PLAAT1, FUT4, LGALS4, SH2D4A, CDC14A, EPRS1, ASMT, CFAP46, MINK1, DCLRE1C, SPR, ABCA4, C8orf34, ZNF429, SLAMF1, NABP2, CEBPB, ZIC1,
JAM3, CAMK2G, GGTLC2, TNFRSF11B, GKN2, GDF6, OR10V1, MIEF1, JPH1, PKN1, MYLK4

Screen: ER stress response genes in HEK293T, Sodium Arsenite 5.0 µM
authors used a  fluorescence reporter (mCherry) under the control of the CHOP gene promoter to identify cells with altered response to ER stressor As|suppressors of the ER stress response show elevated flourescence in a KO screen
Cells: HEK293T (Embryonic Kidney Cell Line)
Setup: Drug Exposure, 30 Hours, Sodium Arsenite 5.0 µM
Phenotype: protein/peptide accumulation
